GSE216043 11 V 5 CISPLATIN HUMAN
Homo sapiens, Enrichr library RummaGEO DrugPerturbations 2025

Study: GSE216043
Set type: genes differentially expressed after treatment with a drug or compound
Resource: https://rummageo.com/

Up-regulated or higher (1557):
RUNX1, NEK2, ATP6V1A, LAMA1, S100A2, NKAPD1, ZNF646, FBXO25, CKAP2, NDUFS6, NBPF14, SUGT1, DPF2, JAG2, KTN1, TBX3, TAF8, TEAD1, MSL2, INCENP, LRP2, DDX59, SMPD3, ZNF664, REPS1,
TBC1D12, CCND3, PTN, METRNL, SRRT, ARHGAP17, UBE2Q1, INIP, SUN2, CAMSAP2, PAPOLA, VGLL1, PPIP5K2, ECI1, MYCBP2, SERINC1, TMEM259, MNMIP1, GM2A, PPP1CA, CDK14, CYP3A7-CYP3A51P, SH3BP5, EPAS1, TPX2,
NIPBL, AHNAK, EEF1B2, TENM3, ATAD2, FOLR2, POGK, HTRA4, PPARG, CTSF, DPAGT1, ZNF703, KHNYN, MEAK7, YJEFN3, CDC25B, CHCHD10, SERTAD2, UTP20, MGAT4A, OR8D1, AK7, FAM13A, DAB2, RAI14,
VWA1, MZT2A, LHX4, SERPINB9, WDR76, GNB4, ANO6, ITPRIPL2, PPP2R5A, HEBP2, NUP155, COLEC12, CUTA, PDCD6, TARDBP, GATA6, AMOTL2, LHFPL3, UBE2G2, PARVA, FYRD1, EIF5B, UFD1, KDM5D, TMUB2,
ARAP2, AGAP3, SLU7, ARL6IP1, CDH18, TCEAL9, ZBTB43, RPSA, RPL22, PPP3CA, SP8, ADIPOR2, COX20, CANT1, DTX4, ZNF292, DLX4, TLE3, PANK2, MKI67, WLS, WNT7B, PURA, PLEKHA6, NCAPG,
DLAT, ZBTB35, MACROH2A1, TCERG1, LAMB1, TRERF1, DYRK1A, TDRP, PCNT, FTH1, NBPF6, NSD3, RPL37, YY1, B2M, ACTL6A, PITX2, CDKN1B, SMNDC1, ATP1B3, SACK1B, S100P, ADSS2, GSK3B, GALNT1,
ZFY, CCBE1, CDX2, SNX6, GPAT4, DRAM1, SRPK1, SMARCA2, FAT2, ZBTB46, RPS16, PDE4DIP, SULT2A1, NEURL3, TMBIM6, PTPN14, SSBP4, ATP6V0C, CLPB, SNU13, SLC25A37, ATP6V0D1, TLE4, ANKRD49, ENOSF1,
SNRPB, NUP50, KATNBL1, GASK1B, ARHGAP18, TNNT2, COX7C, CCAR1, SF3B1, FBN2, ERO1A, FHL2, CCND1, UBE2K, OSGIN1, PIEZO1, MUC15, MNX1, KEAP1, CENATAC, DNAJC9, ASAH1, KIF11, DCAF16, CFL2,
MAFG, FAM76B, NRN1L, SERTAD1, ANP32A, CTDSPL, ZHX1, SLC16A10, CISD2, RREB1, RBBP8NL, SCRT2, TFDP1, ACBD3, SIL1, PKM, ETS2, MAGEA8, TMCO1, EDNRB, COX5B, PGF, HACD2, PEX26, DYNLL2,
NHERF1, SPRYD7, PCF11, SLC16A3, CCNB1, DIAPH1, TVP23A, SMC5, SHTN1, UBA2, CRTC3, C19orf12, TANC2, FSAF1, UBL4A, KHSRP, ZC3H13, APOL4, HAVCR1, DERL1, HIVEP1, SAP30L, SUV39H1, FBL, NOSTRIN,
CCNF, ODAM, IRAK1, MTIF3, TIMM10, C1orf198, PKP4, CREBZF, CCP110, DSTN, POLE3, QTRT2, RPS29, TMEM54, PFDN1, B4GALT1, SLC6A19, BCAP29, IRF2BP2, ABCG2, CDCA4, PSMC3, CNDP2, CHRM5, PSMD12,
LUC7L2, BORCS7, CEMIP2, VPS72, DYNLT3, TNPO1, TPM1, CCNG2, RHOC, C6orf62, SRRM2, HMGN2, SLC40A1, APOLD1, BASP1, AGPAT5, USP15, MAF1, SBNO1, UBXN1, DGKD, ACTG1, ZNF512B, SRP14, FAM156A,
BAG5, SPART, GIGYF2, VPS37B, EXPH5, DHX9, NUBP2, CLPTM1L, FSCN2, VGLL3, ABCC2, TINCR, COMMD3-BMI1, NOP56, HOXC13, MYH15, WNT6, HDGF, LRRC61, POLA2, SDHA, MED13, MYD88, TES, SNRNP25,
MDM2, MTMR1, ZNRF3, GCSH, HTATSF1, NDUFB10, BRD9, NLRP2B, LMBRD2, MED17, PSMC5, LMNB1, MSX1, NUSAP1, FEN1, LUC7L3, ERC2, SYNGR2, CNOT2, GOLGA4, STON2, GNA11, RPP14, SLC5A3, NUP107,
SKIDA1, CD160, SLK, RPL38, PXDC1, B3GNT9, MRNIP, CHAF1A, HLA-DRB3, HPSE2, DNAJC5, S100A14, NDUFA6, DLX3, FBXO5, PPP1R13L, RPS19, NSD2, NBPF10, LATS2, ATP5F1E, WBP4, PTTG1IP, NLRP4, TRABD2A,
INTS6, TRPM6, ATMIN, SEPTIN7, HOMEZ, TOR1AIP2, ZNRF1, TGFB1, UTRN, LOC112694756, SND1, BICD2, SIRAL2, CCDC14, RPSA2, CLTC, ZAP70, KMT5A, APLP2, TRIP13, FNIP2, TWF1, CSNK2B, IER5, VPS4B,
CRYBA2, SYNJ2, ELOF1, ZFC3H1, MYO6, KLHDC10, POLH, INAVA, LRCH1, ALPP, LBR, MORN3, PSMC2, STYXL2, SORBS3, MYOF, RIPOR2, UBAC1, NUP62, STC2, NUCKS1, NXF1, PRRG4, RAD23B, PHLDA3,
USP9Y, DNAJC21, TSC22D1, EMP2, IRX2, BAZ1A, GCM1, SPOP, PDS5A, XAGE2, NCAPH, SLC30A1, HNRNPU, TUBB4B, TRAM2, ERVW-1, CDK4, MRPS27, ELF4, ENTPD1, LRP12, TIPIN, LYN, SYNJ1, SUMO2,
GTF3A, PSME3IP1, MRPS5, ALYREF, MRPS22, E2F7, TFAP2A, EPS8L2, LSMEM2, CAPN2, ZBED1, TOB2, DPP9, GPD2, ANKZF1, DNAJC13, TMEM123, GNS, TMLHE, MARCHF6, TM7SF3, ARHGAP5, CD55, ZNF750, ALAD,
CLIC3, DDX3X, LEP, COL21A1, RAB3IP, RBM41, PDGFRL, IQGAP1, SUCLG1, PAX9, NPAT, RANBP1, SOS1, SMCHD1, TLN2, USP47, CENPX, RYR1, ARHGAP11A, ZNF800, THOP1, AMOTL1, PCLAF, BIRC3, GTF2F2,
PTGR3, ING3, DNASE1L1, SATB1, HNRNPM, ZMAT2, TRPM2, POTEE, SMIM13, MTG2, ATP11A, RIN3, ANKRD33B, ALG11, ODR4, C6orf132, EZH2, ZDHHC14, TRIM13, CEP295, KIF20B, KIF13A, TNKS2, EIF3K, WWC1,
NPIPB2, MAGEA6, N4BP2L2, TJP2, SMC3, KRT8, ADGRG1, HNRNPR, ABHD17A, AKR1B1, MALT1, ADAM9, PPIL2, TGFBRAP1, ACTN4, CEP152, BLVRB, YTHDF1, MPIG6B, DYNC1I2, SLC35F2, EGFR, CGN, PDIA5, UQCR11,
ATP13A3, TSPAN8, FOXO1, TBC1D20, ROCK1, CUL1, PSMB5, FBXW10, XAGE3, TRIM5, TBC1D5, NDUFA11, RTN4, CXorf65, PSMD7, MED12L, KNL1, ATP6AP1, CMTM4, SLC7A8, WDR43, NSA2, APOD, MAP7, ARL4C,
AFDN, BPNT2, CWC22, PIK3C2G, RFC3, RAB2A, GRHL2, RFX2, ANP32E, COMMD6, CWF19L2, ZNF320, ASCL2, ITGA5, LRRC58, DHX38, ERAP1, BCLAF1, CCDC117, SEPTIN11, EED, GTSE1, NUP58, DIAPH3, TRIP11,
FAABTP, PA2G4, FAM111B, PIBF1, PPP1R3B, TNIK, WDFY2, TINAGL1, MYH9, IPO8, FBXW7, C2orf72, PEAK1, ATP2C1, POLK, TSPAN14, WDR1, MON1B, RAPGEF1, TMPRSS2, RAB11FIP4, ATP6V0E1, TBL2, C1orf21, SETD3,
SERTAD4, ASAP1, BCAR1, FOSL2, NDUFB9, TRIP12, GLB1, FTSJ3, GMNN, KCNN4, ANKHD1, SMAD2, RAB12, TBC1D4, FAM89A, ZNF331, PGP, ZNF114, PTBP3, REV3L, NFKBIZ, CDV3, PROC, TFG, NFKB1,
MTSS2, CWC15, GRAMD2A, KLK6, PHTF2, S100A4, RBM25, FBXL3, PFKP, PLEKHF1, NPEPPS, AP5M1, MXI1, E2F1, PPP1R10, SVOP, LAMP1, RPL12, C5orf24, RAB30, HTATIP2, AHI1, SLC49A4, CSF2RB, APPBP2,
KCTD12, CLIP1, AHDC1, PEG3, FRS2, MAP4K4, GATA3, REXO2, TMEM245, RIOK1, TSEN34, ZFHX3, CYP19A1, ACTR3, LIMK2, PNN, TBL1XR1, COL12A1, NENF, LMAN1, ABCF1, SLBP, RPS5, SEL1L, CTAGE8,
ZSCAN32, SH3RF1, CENPB, GPATCH4, PTCHD4, TPR, RASA2, PRP4K, DCAF6, ANGPT2, CLASP2, SOD1, MACROD2, SNX27, ERGIC3, NEDD9, PRKAR1A, LIN28B, ZNF395, NAB1, QKI, CDKN2A, UHMK1, SLC2A1, PPP4R1,
CEP104, EZR, NCOA7, DVL3, FRG1, EIF1AY, IL6ST, NDC80, TKTL1, SYNPO, LRP6, TAF1D, DLX5, CHRAC1, TTC14, SLC25A36, NCOA3, UFM1, SUSD1, SLC6A12, RPS7, PABPC4, SREK1, COL5A2, SLC12A2,
TMC1, PLEKHG3, EIF3L, CMBL, ESD, ANP32B, MED19, CTSV, CDKN2C, BKGD, ZBTB38, KRR1, FOXO6, HOXB4, KPNA3, MGLL, MYC, CAB39L, NECTIN4, SUPT16H, ANXA11, CRYBG2, PXDN, ITFG2, TGFBR3,
DUS4L-BCAP29, RBMS1, RAB11FIP1, WNT10A, NSFL1C, DBR1, TMPO, CENPE, MRPL11, IL36RN, JTB, VPS13A, FBXW2, PTPN3, CTSH, CNTNAP2, RNF139, MTUS2, TGOLN2, KAT14, CCDC59, WNT7A, PDE12, CCDC150, ST3GAL6,
POLD3, CELA1, CALM1, CBL, SET, OSBPL10, OBI1, DSPP, EIF5, SLC12A3, CUL4A, EMC8, DSC3, DIS3, COG1, DUS3L, NADK2, TIMP2, NCOA6, LHFPL6, GRHL1, PAFAH1B2, TMEM94, HOMER1, CDK2,
UHRF1, ARHGAP10, SLC27A6, STK38, TMPRSS13, DGCR8, YAP1, MZT2B, FAM107B, TNFAIP8L2-SCNM1, ACOX1, ABCC5, CCT3, CHD7, PTPRE, NAA16, CHMP5, RFK, TIMMDC1, MCPH1, TGM1, ATP11C, CLPP, TCAF1, DROSHA,
TPT1, FBXW5, NOP14, LAMA5, B3GNT2, PHACTR2, UCHL3, SFXN4, ATP10D, CIP2A, SRSF5, GPRC5A, SIRT7, MSX2, TFF1, GLIS3, TOPBP1, VGLL4, FAM217B, SP3, KRT24, BRD8, IMPA2, KDSR, PTGDR2,
RETREG1, DUSP16, RAB33B, EXOC3, LRRFIP1, MAP2K7, CNRIP1, DNPEP, GOLGB1, MBNL3, TENT5A, PAXX, GRM4, FAM91A1, TAF3, OLFML1, TPM4, PPM1G, CMC4, AEBP2, HNRNPAB, ARPC5, NKD2, GPR78, PLAGL2,
ECHDC2, C21orf58, NIBAN2, MTMR2, KANTR, P2RY6, CCDC92, ALPG, MTRF1, MRE11, TXNRD1, TFAP2C, SPCS3, PPP2R5E, RFLNA, MAGEA12, DSG2, WTIP, CRACDL, ZBTB44, CCT2, RHOBTB2, TMEM184A, SNF8, EFHB,
CUL3, MPP7, WWC3, STT3B, RPLP2, ANKRD2, FOXRED2, HMGB2, HCFC1, MFAP1, CTCF, HOXC6, UTY, CENPF, HSPE1, DSE, MTRF1L, BTG1, PHF11, RPS2, PRXL2C, TUT7, SF3B2, GPR157, ADAM18,
MRPS31, TNFAIP8, IRX4, CAND1, FAF1, MESD, ZBED4, CCDC47, PAXBP1, THSD7A, TMEM131, RPL21, S100A6, ARRDC3, APEX2, TYRO3, RPS21, CUL5, CDK11A, PLCE1, PPME1, EPS8, SLC44A2, PRDM2, LAMC1,
RETREG2, HEPHL1, SLC7A7, GULP1, ATAD3B, IDH2, CCDC137, HMOX1, GPR37, LMNA, UBXN4, DAAM1, ERVV-1, CEP57L1, ACER3, RBM23, ATG7, PIKFYVE, PPFIA1, SH3GL1, TET3, LARP7, LRRC1, TMEM191C, POLR2J3,
HECW2, SGO2, RNF149, PPP4R3A, EEIG1, SCAF11, PRR20E, PEX10, ASXL1, CA12, INO80B, SAFB2, TSEN54, F5, MED10, COL27A1, DLX6, SPATS2L, CSAG1, NDUFV3, KDM3A, STT3A, ELF3, ASPH, FECH,
TTC7A, TMOD3, LTO1, CD47, ZNF385A, MSANTD3, NAA35, MTUS1, ANPEP, EPM2AIP1, ATP6V1C2, DOCK8, TMEM45B, SLC7A2, RPS23, ZNF704, VAMP8, GABRE, AKAP17A, VNN2, AMOT, SMAD5, TNK2, GPALPP1, UTP23,
JAM2, HSDL2, FRMD4A, ICMT, MPZL1, MRGPRX1, OTULIN, LHFPL2, PAWR, MAMDC4, OSTM1, STAG3, HPS1, SLC25A21, MIDEAS, TBC1D9, SPNS1, SMAP1, SRC, MIURF, LMF2, CARHSP1, GABRA1, CDH24, EDA2R,
SDC4, ARHGAP28, BZW1, CADM1, TOX4, PLEK2, NAP1L1, CENPQ, FBXO9, KRT18, ST13, DDX19A, CEP57, MMP14, DNAH6, CENPK, CALD1, ZMYND19, LCNL1, STX6, CHMP1B, ANXA2, ATF3, PERP, TSPAN1,
LDHA, SIAH2, JDP2, KLF3, NAT8, CALHM4, MIMS1, E2F2, PAXIP1, PDLIM1, SH3GL3, B3GAT2, SRSF4, GAN, PBK, CSAG3, SH3GLB2, EXOSC4, POMK, ISM2, UXT, MON2, ARSK, CPM, RAB6A,
GORASP1, VDAC3, PKN2, TMEM106C, CSTA, UBE2Q2, NAA10, THOC1, RBM15B, HOXC9, STARD10, VPS36, TIMM21, KCNJ13, USP21, LAD1, PRSS8, WDR97, PALLD, USP3, OSR2, KRT7, ARID4B, RPS6KB1, ZDHHC7,
CREBRF, PRR5, CRIM1, MCM3, ANKRD44, PHPT1, ETFA, RRM2, ALG8, HSPA8, PPL, SDC1, HNRNPH1, RAD21, HRNR, TMED10, TRIP10, COA6, YTHDF2, KALRN, RPS6KA4, LY6G6C, STK24, NT5DC3, RIOX2,
GSAP, NPFFR2, SLC6A15, UPK2, RAP2B, ITM2C, CLSPN, MAPK14, GTF2A2, CEP85, LIMA1, UBE2H, TJP1, TRPM1, KRT19, AAK1, GGCX, GADD45A, RPL15, UBA52, RBPJ, KANK4, DHX34, RC3H1, BRCC3,
CCT5, KDM5B, DDX3Y, TACC1, AGFG1, CCDC88C, HOOK1, CHEK2, NFATC2IP, ZBTB7A, RB1, RAB31, SPCS2, MEIS2, AGGF1, ADI1, POMP, PPAN-P2RY11, COX4I1, PPM1D, ISYNA1, MRPS34, CEP78, BNIP3L, PLXNA3,
LIMS1, HELZ, STX3, GSR, CDK19, MRRF, RBM22, GREB1L, HEXB, CCNE1, MPEG1, RXRA, ZFR, KMO, ARHGEF17, MITD1, SNRPB2, ARID3A, LYPD2, ARPC1B, BTBD7, LGALS16, FAM120A, DDX17, PLB1,
RAPGEF2, SEPTIN8, AJUBA, ZFP91, NRDE2, SLC35E3, SNAP29, MAML3, ZFP36L1, CXorf49B, PPP1R15B, RPLP1, RAP1B, LAMB3, CRYAB, KLHL36, HOOK3, CEP55, ANKRD9, S100A11, MFHAS1, FTL, THUMPD2, PDGFC, LLPH,
PHF20L1, INSL4, GATA2, ATP2C2, PPP1R12A, NAA20, DPEP3, HGSNAT, PDPK1, ARPC2, BEND6, RABL6, HEG1, PAQR4, ATP8B1, SCAMP4, RBM39, RPL18A, EEF1D, PRPF3, TRIM27, ATP6V1B1, ASPM, PRC1, XRCC5,
EIF4A3, S100A10, TDG, ZNF37A, RPL14, NFKBIA, MZT1, NBPF1, PROM2, BRD2, CFAP44, REV1, NUFIP1, TAF11, GXYLT1, DLC1, TPD52L1, CASP8AP2, CLDN4, PSMF1, SFT2D2, SMOC2, SYNE2, RPS11, CCNYL1,
PSMC1, EFNB1, TMA7, TMED7-TICAM2, MAP3K7, CNOT7, TFDP2, CTAGE1, TMBIM4, RAB14, RBM26, DIP2A, CHD8, S100A13, TRMT2A, RPL8, SMIM14, SLC1A3, ICA1L, NR2F2, TSPAN5, PLXNA1, RASSF2, KLHL5, WDR64,
RHOU, CDK11B, PMEL, MARCHF7, ACKR2, RAB21, KLF6, NAA50, TRIM6-TRIM34, H3-3B, HES7, LARP4B, DEK, TRIO, NR6A1, ABHD5, RAD51C, PUS7L, CSNK2A2, GLS2, DAG1, UBE2Z, PICALM, SFMBT1, A4GALT,
NDRG1, CHGA, MED4, DAXX, NPPB, KPNA2, TTR, SNTB2, CYRIB, PTGES, SLC2A3, PSMD2, TRMT6, BCL6, RNF17, RDX, RBM47, SPOPL, HSP90AA1, RHOB, ISY1-RAB43, ISG20L2, DPF3, STK17B, AKAP11,
SLC28A3, KCNH5, UBE2J1, DUOX1, MED6, PTP4A1, YBX1, REEP1, USP40, CDC37, MBNL2, RASSF3, STC1, ATP5F1D, CHML, XRN2, MICALL1, SRXN1, MYL11, SRSF6, FDX1, NPNT, COBLL1, GCLM, S1PR2,
RPS20, MED12, BCL9L, KCNV1, ICE1, YEATS4, NCOA1, FYB1, PINK1, FOXG1, LRP10, RGS16, BAIAP2, TAOK3, GTSF1, TPM3, PDS5B, YPEL5, ANKRD6, PALS1, CSNK1G1, HSPH1, ZNF367, BUB1B-PAK6, C9orf40,
LY6D, RIPK1, LRATD1, LAMP2, C1orf56, EME2, GSTT1, TIMM8B, ARHGAP21, TCEAL1, GNAS, GPANK1, ACIN1, SDF4, DPEP2, S100A7, FZR1, STARD7, DYRK2, ZNF148, PRRC2C, PITX1, KRT15, SQSTM1, SACK1H,
YAF2, DYNC1LI1, RBM42, PLS1, PRPF40A, GGTA1, ARHGEF40, PMEPA1, RTF2, KHDC1L, MRFAP1, KLF16, EMSY, ZC3H18, ENAH, GSPT1, BEST1, PCMTD1, FSTL3, STRN, PAGE4, RBM15, KCTD20, OSBPL11, HBG1,
SOCS6, PNISR, COPS6, EXOSC8, LMBRD1, SLC7A4, TLK1, POTEF, HSPD1, ALG5, SLC25A23, TMEM62, EFNB2, FIGN, SMARCC2, HOXB7, NDFIP2, TRIM4, ZNF761, PGC, SUPT20H, NOL8, SGPP1, NPC2, HP1BP3,
SPTLC1, MORC4, RNASEH2B, HILPDA, CTNNAL1, BIN2, C2CD2, PALM2AKAP2, PSMD5, KMT2C, YES1, CDK5RAP2, TINF2, POLR2B, EYA3, FLVCR2, BRCA2, PROSER1, ATP5MC2, SPPL2A, HIC2, GOLGA7, MYO1B, CEP126, USP24,
NME6, UBN1, MAN1A2, ITSN2, AKAP12, SLC20A2, UMPS

Down-regulated or lower (1046):
CERS6, DECR1, COL6A1, ZNF428, BLOC1S2, JPH3, EXT2, DBNDD2, GFPT1, DHX33, SOX2, GINS2, NPTX2, SCGB3A2, MARCKS, HOXB13, RYR2, CAVIN3, EIF4A1, PLPP2, ZNF91, BCL11B, EPHB6, ENO1, UMODL1,
CDC50B, TP53I11, COL6A2, CLSTN1, ACLY, LIMD2, MAGED4, LEFTY1, IFITM2, USP44, SEMA6A, MIEN1, HVCN1, GADD45GIP1, APEH, HYCC1, CYCS, CHGA, IVD, FUBP1, TRABD2B, ZNF518B, PRKCA, DENR, YWHAE,
DHCR24, SDC2, APBB1, MAGED4B, BICD1, PMAIP1, CKB, SOX21, REST, TARS1, DDIT3, ZNF419, STAT3, PYGB, DENND10, PHLDA1, TBC1D16, DBN1, SAT2, ARMCX2, TXNDC15, PIAS2, SLCO5A1, SSR3, MEIS3,
ALDH3A2, ETV4, TRDN, FBXO17, SMARCA5, PMP22, EHD2, ZSCAN10, ARMCX3, PYCARD, LPAR1, RPF1, CIRBP, AARS1, FOXP1, ATRX, IGFBP3, CD24, RTL8C, PTPN13, PBX1, HIGD1A, IFFO1, BEND4, SMARCA1,
ETS1, FGFR4, SCOC, YBX3, DPH5, CHST1, EPHA1, TRNP1, FBP1, TSPO, CCNJ, IGSF9B, HSPB1, NT5DC2, GDF3, ETFRF1, AASS, PKN1, CACHD1, PALD1, RPL7, PTGES3, CCDC172, SYN3, FRAT2,
PNMA2, UQCC1, NIBAN1, CALM3, YARS1, NRIP3, UTF1, CPT1A, ZMYND8, RASD1, HDGFL3, EIF2S3, RPS6KA2, PTGR1, ZNF22, RBMX, TOX2, FMC1-LUC7L2, GPX3, PGAP6, ACCS, EPB41L2, MYEF2, GAP43, GABBR1,
ALCAM, GPX8, PCDH18, GPBP1L1, RAP1GAP, LDB2, RNASET2, PLAT, MAGED2, TBCA, DKK3, IGLON5, ARL4A, CDIP1, CENPV, MSH6, RND2, RNF41, LOC102724560, GPSM1, FZD7, MAP4K1, GPRC5B, CALY, MAP1B,
FANCD2, SCARA5, DMKN, PLEKHB2, SH3GLB1, ZFYVE9, RPL39L, COL23A1, TMEM232, UNC5B, BBS7, KCNS3, KCNN1, PSMA2, SLC16A1, BCKDK, CCNB1IP1, SMIM10L2B, REEP2, NOS1AP, PHKG1, NACA, RAB3B, SCNN1A, HMX1,
NMT1, CYP1B1, SERPINE2, PDZRN3, AMN1, PGM1, AKIRIN1, MAP7D3, MLEC, LHFPL3, MAGEB2, MICOS10, AP2B1, RTL8B, CLDN10, PBDC1, BARX1, SNX8, POLR1F, MTA3, BBS9, RPL23, CORIN, ERGIC1, RFLNB,
PRSS12, GLI2, NES, CHIC1, GDAP1L1, DYRK4, C19orf85, IQGAP2, WASF3, KCNJ12, RBPMS2, NTS, ZNF660, MAD2L2, RPUSD3, MRPS23, PRPH2, FSTL1, HLA-DRB1, RAN, HIPK1, GPC3, ANO4, DEPTOR, SCG3,
PLXNA4, UNC119, TMEM200B, ZNF398, MAP3K21, PGRMC2, TMEM98, PSEN2, TNFRSF10A, KIFBP, RARRES2, DGCR6L, ADA2, SCRN1, FXYD6-FXYD2, MTMR9, SELENOH, EIF4A2, PDK3, MID1IP1, HRH2, NDN, NUDT16, TBL1X, SHC3,
DHTKD1, FGF19, VEGFB, TBKBP1, ST6GALNAC3, ZNF853, ZIK1, SNRPN, ROBO3, RALA, PABPC4L, ANKRD18B, ENPP5, GKAP1, ZNF420, N4BP3, NKX6-1, RIIAD1, FAM171A1, MYB, NUDT11, SCO1, ULBP1, LRCH2, ENPP1,
LPAR3, NSRP1, AHCY, ZNF134, GNAI2, SERPINB6, SPRYD4, PTPRD, RMDN1, TTC39B, DPPA5, ALDH2, BACC1, TP53RK, GFPT2, LRP3, NDC1, CCDC136, EPHA4, IFIT1, AIFM2, OAZ1, HLTF, GGCT, RPL5,
OLFML3, SYT6, DMAC1, GPM6B, FGF13, DDX43, RIMS3, CADM2, EXOSC9, SYAP1, TNRC6C, MKRN1, NAP1L2, RAB39B, NKX6-2, TIMP1, GAD2, MYO1D, RASL11B, VENTX, KCNQ2, APOBEC3D, IFT52, NODAL, VSIG10L,
FAM216A, NEFH, MEGF10, ORAI1, ADD2, UACA, CXCL12, EHHADH, CDRT4, ZNF18, ZNF883, CAVIN1, TTLL7, SERINC3, RNF187, HLA-C, GARS1, CCDC15, MUC12, ARMCX1, JUN, TAF13, EDA, NKX1-2, CSE1L,
CD52, MPP3, TCEA1, ELOVL4, GAS7, ZNF829, PLAAT5, TRO, MTFR1, RESF1, EPHB2, SOCS4, H1-1, KLK13, FKBP1B, SLC7A1, RNASE1, EHD3, CCT4, P2RY1, PROM1, RHBDD1, PRRX2, PTGS1, RCAN2,
AK4, VAT1L, CRMP1, PCIF1, CHAC1, MID2, RPL15, RUNX1T1, UNC5D, STOM, MYO10, CD44, RPA3, FAT4, UQCC5, ZNF711, ZIC5, RAC2, MTARC2, HSP90B1, REEP6, F8A1, WARS1, TEX30, MT1A,
SLC25A11, SLFN12, SETD5, CHST8, FYN, USP51, QSOX1, L1TD1, LARP1B, HNRNPA2B1, LEFTY2, KAZALD1, DNMT3A, WDHD1, TUB, BTN2A2, MMAB, KIF1A, PORCN, HACD1, VSNL1, ART5, NETO2, DHRS4L2, ATPAF1,
ADH5, ID4, ANAPC16, ASL, MRPL10, LYPD1, PLEKHA5, GPX1, EPDR1, MMP28, BRK1, NFE2L1, PCSK9, NPL, AK3, A1BG, CCDC69, TMEM92, RNF7, LOXL1, LRP8, SPOCK1, PEBP1, DCP1B, CAMLG,
HSPA5, PARK7, RBP1, ADGRL1, SFRP1, TFPI2, NLE1, SLCO4C1, FBLL1, WDR55, APCDD1L, PRPF40B, ZSWIM6, ARL4D, CTHRC1, MLF1, IRS2, BMP4, PGBD5, ZNF334, ZNF462, TRIML2, GRB7, ITPR2, LRIG3,
ENPP4, TXLNG, VCL, PRR13, PTP4A3, EGR1, MICA, SEPHS1, IFT56, PACS2, PPP1CC, CRABP1, CTBP2, CD9, PLAAT3, C12orf76, CCDC80, PHB2, SRSF12, CERS1, KDR, SIX1, PPP1R1A, RFT1, IGFBPL1,
IGDCC3, MRI1, CDHR1, RSPH10B2, WNT5B, RSRC2, BEND5, TSPAN33, OSBPL5, AKR1B10, GASK1A, VIM, CLIP3, DIAPH2, ELAC2, ZC4H2, CRBN, QDPR, LHFPL1, MAGEH1, TRIB2, CDKN1C, ZNHIT3, IFITM3, CXADR,
CLEC4D, PRUNE2, HAPLN3, MPP2, RAD51, MICOS10-NBL1, SLC10A4, MCRIP2, SDC3, SPAG7, SLC17A9, PDLIM4, INA, ACO1, NANOG, ST6GAL1, ASB9, HMGN5, SPARC, SERBP1, USP32, MT1X, LRRC4B, VSTM2A, SF3A3,
HUS1, CD82, GLO1, IPCEF1, BEX5, GET4, PRPS1L1, CAPN5, UGT3A2, TOMM7, THY1, RPL35A, WSCD1, TCF7L2, KIF1C, ASH2L, SLC43A1, TSTD1, PITPNA, EPHB1, ORC6, EPHX3, NGFR, NXF2, ASRGL1,
PARN, LMCD1, IFIT5, KLF7, PVR, VCAN, STAC2, PTPMT1, DCAF13, PRXL2B, OLFM1, EIF1, DPYSL3, RNF114, TCEAL8, KLHL4, TRIB3, LPAR4, PXDN, TPST2, RFC2, NXN, CXXC1, FGF4, FAM174B,
PCDHB5, YIF1B, CCND2, CYB5A, KCNA5, TXNIP, SLC25A46, SAMHD1, GATM, MECR, DFFA, ZNF486, BRSK2, UGCG, CPXM1, TTC19, EMG1, STAB1, BCAT1, DES, AIFM1, ALDOC, SALL3, NDUFA9, B9D1,
COA1, SENP2, POU3F1, NATD1, PSMD9, TSR2, EIF4EBP1, ARAP3, PPP1R26, MAP3K13, ADGRL2, UNC5A, ZNF98, EXOSC7, LARP6, ZNF682, MT1E, HLA-DQA1, H4C15, APBA2, IBTK, CCNJL, MDK, PCDHGC3, STMN3,
MMP24OS, ZSWIM7, MAPKAPK3, EIF1AX, FBXO2, GLT1D1, TMEM53, ATP1B2, CCNA2, KLRG2, IFI16, B4GALNT1, GABRB3, LASP1NB, CXXC4, CKAP4, SNRPF, RHOQ, ZNF649, NPIPA5, ARPC4-TTLL3, EIF2S2, TIMP4, NLRP7, USP22,
TAFA5, ZNF827, CALCOCO2, DDIT4, SIKE1, SHF, ZNF512, TRIM24, LRRN1, PDGFA, HDDC3, GAL3ST3, TUBB2A, GNPDA1, MGST1, ANKRD18A, AKR1A1, UBXN11, POLE4, SORL1, GBGT1, MSN, SNX7, DLK1, SUSD3,
TUBA1A, ASCL1, CRYM, ADAMTS2, CYP2R1, ZNF35, TMC6, GRID1, SH3BGRL3, LINGO1, NEFL, SH3RF3, GFM1, GALP, AUTS2, ZFP57, GUCA1ANB-GUCA1A, TMEM47, CHN1, SCARB1, NAA38, FNDC4, TMEM120B, SMIM18, LIN28A,
RBBP7, SPRED1, ADCY1, ELOVL5, PODXL, PRICKLE1, BEX2, PHGDH, PIK3AP1, GYG1, ELFN1, TAC4, PSAT1, FGFR3, ADCYAP1R1, ZNF208, SMIM7, ARMH4, CACNA2D2, PPP1R16B, PACSIN1, ARHGAP4, ARSL, LITAF, HERC2,
ACAD11, ALPL, SNCB, ATP6V1E2, ECH1, TOX3, CALB1, FAM222B, TMEM35A, GPR27, TAMALIN, EPB41, INHBE, COL26A1, FSTL4, TMEM161A, ZNF671, TSPAN18, MT1G, OLIG2, PPIC, RMND5B, ZNF354C, CARS1, NDUFA7,
INPP5F, RHOT1, KCNK15, ATP2B3, TMEM216, NME4, M1AP, TRIM14, ZNF550, MAPK12, TRIM44, VRTN, C1QTNF2, BTF3L4, GARIN5A, IRX1, SHPK, LARS1, MYO3A, MFGE8, MT1H, MALSU1, SLCO3A1, MMP9, PIGL,
KDM4A, P2RX1, C1RL, PLSCR1, SEZ6L2, WNT3, UCP2, AGPAT4, UTP6, SHC2, OAZ2, PDGFRA, VSIG10, ECEL1, MLXIP, CDH8, LRRC9, JADE1, CDCA7L, ARMC1, SLC16A2, FOXH1, KIF15, HLA-B, SALL2,
CDH15, NCS1, UGP2, ZDHHC9, DNMT3B, HOXB1, CCZ1B, PLCH1, NLGN1, DNAJC15, BLVRA, TRAF5, SESN3, PCOLCE2, ERP29, CA4, MT1M, ZNF502, FGD4, CASC3, CNIH4, SLC19A1, ZNF93, PSIP1, GNAI3,
CCL2, MAPRE2, ECD, SEPTIN6, YARS2, CHST2, ITLN2, PABPC1, PIMREG, ZNF560, AACS, SARS1, HS3ST3A1, NKAIN1, MT2A, NKD1, IGFBP4, NBDY, NACAD, GPC4, H2AC4, PIM2, EMC10, NECAB1, CHLSN,
DPPA4, SP4, CRABP2, SAE1, H2AJ, RPL22L1, EMB, PRKCB, LDOC1, ULK2, PRKAR2A, ANXA6, PPP1R1B, GLG1, NUDCD3, IL23A, PRAC1, PTPRZ1, CFDP1, MRPL51, ARL10, CTPS2, ARG2, ZNF135, RET,
MTHFD2, VASH2, SLC38A1, PDZD11, PCED1B, MTREX, MAP9, EID1, NREP, ZNF578, IFITM1, WNK3, ZNF483, MACF1, CISD3, PMEPA1, ENO2, MTF2, FOXL2, SLC16A9, CD81, CD79B, CBR4, IDH1, SEPTIN5,
SMIM10, C1R, VAT1, POGLUT2, FTO, EFNB3, CA8, TMEM215, SFRP2, PTPN12, NUP88, KAT7, CHST11, OXCT1, PTMA, HHLA1, GPT2, ATF7IP, GOLPH3L, FGFR1, PCDHB16, STAT5A, RPL41, BCAS2, MEIOB,
HPN, RTP1, CETN3, CAMKV, HELZ2, TFB1M, SNX21, DBNL, UGT8, HLA-A, AKNA, PAPSS2, SHMT2, ATIC, UST, SURF6, PELP1, GJA1, UCHL1, DNAJC18, ASNS, CTDSP2, IRS1, ASPHD2, SALL1,
AIPL1, SMOX, HLA-DRB3, SPINK2, MARS1, DTD1, DNM1L, TERF1, STK39, KYAT1, GPR3, PCK2, ALKBH3, EXTL2, FERMT2, STOX2, BST2, GSPT2, BRINP1, SLC7A3, TLCD5, ZNF605, ZIC3, PRDM14, ZRSR2,
LRRC37B, SERPINH1, JARID2, GDF15, PRDX4, NIPSNAP1, CTNNBIP1, ZNF618, CREB5, SCAMP1, CHST12, GEMIN8, ETV1, DNTTIP1, RADIL, FABP5, RAVER2, BCL11A, GABRA5, ACOXL, SMCO4
